Gene set: CPC006 SKM1 6H-tyrphostin ag 1478-56.78
Species: Homo sapiens
Database: Enrichr library LINCS L1000 Chem Pert
Set type: genes differentially expressed after treatment with a drug or compound
Resource: https://clue.io/

Up-regulated or higher (136):
- ABCC8 (ATP binding cassette subfamily C member 8)
- ABCD3 (ATP binding cassette subfamily D member 3)
- ABR (ABR activator of RhoGEF and GTPase)
- ADAM23 (ADAM metallopeptidase domain 23)
- ADH5 (alcohol dehydrogenase 5 (class III), chi polypeptide)
- AKAP13 (A-kinase anchoring protein 13)
- ANP32A (acidic nuclear phosphoprotein 32 family member A)
- APIP (APAF1 interacting protein)
- ARL3 (ARF like GTPase 3)
- ASMT (acetylserotonin O-methyltransferase)
- ASRGL1 (asparaginase and isoaspartyl peptidase 1)
- ASS1 (argininosuccinate synthase 1)
- ATN1 (atrophin 1)
- ATP1B1 (ATPase Na+/K+ transporting subunit beta 1)
- ATP6V0E1 (ATPase H+ transporting V0 subunit e1)
- BABAM2 (BRISC and BRCA1 A complex member 2)
- BAX (BCL2 associated X, apoptosis regulator)
- BRD3OS (BRD3 opposite strand)
- BTBD2 (BTB domain containing 2)
- BTF3P11 (basic transcription factor 3 pseudogene 11)
- C2CD5 (C2 calcium dependent domain containing 5)
- C5 (complement C5)
- CA4 (carbonic anhydrase 4)
- CAP2 (cyclase associated actin cytoskeleton regulatory protein 2)
- CBLL1 (Cbl proto-oncogene like 1)
- CCL25 (C-C motif chemokine ligand 25)
- CCND2 (cyclin D2)
- CCZ1 (CCZ1 vacuolar protein trafficking and biogenesis associated)
- CD40 (CD40 molecule)
- CD55 (CD55 molecule (Cromer blood group))
- CDC14A (cell division cycle 14A)
- CDHR1 (cadherin related family member 1)
- CDK6 (cyclin dependent kinase 6)
- CENPN (centromere protein N)
- CEP104 (centrosomal protein 104)
- CEP72 (centrosomal protein 72)
- CEP76 (centrosomal protein 76)
- CNPY3 (canopy FGF signaling regulator 3)
- COL8A2 (collagen type VIII alpha 2 chain)
- COPZ2 (coat protein complex I subunit zeta 2)
- CTF1 (cardiotrophin 1)
- CYLD (CYLD lysine 63 deubiquitinase)
- CYP4B1 (cytochrome P450 family 4 subfamily B member 1)
- DAPK1 (death associated protein kinase 1)
- DCAF10 (DDB1 and CUL4 associated factor 10)
- DDX31 (DEAD-box helicase 31)
- DKFZP434A062 (uncharacterized LOC26102)
- DLEC1 (DLEC1 cilia and flagella associated protein)
- DLGAP2 (DLG associated protein 2)
- DNAH9 (dynein axonemal heavy chain 9)
- DNAJC6 (DnaJ heat shock protein family (Hsp40) member C6)
- DOCK6 (dedicator of cytokinesis 6)
- DRD2 (dopamine receptor D2)
- DYNC2LI1 (dynein cytoplasmic 2 light intermediate chain 1)
- EI24 (EI24 autophagy associated transmembrane protein)
- ENTREP3 (endosomal transmembrane epsin interactor 3)
- ERLIN1 (ER lipid raft associated 1)
- FBXO9 (F-box protein 9)
- FCGR2A (Fc gamma receptor IIa)
- FOXRED2 (FAD dependent oxidoreductase domain containing 2)
- GABBR2 (gamma-aminobutyric acid type B receptor subunit 2)
- GGCX (gamma-glutamyl carboxylase)
- GPER1 (G protein-coupled estrogen receptor 1)
- GREM2 (gremlin 2, DAN family BMP antagonist)
- GRID2 (glutamate ionotropic receptor delta type subunit 2)
- GRIK1 (glutamate ionotropic receptor kainate type subunit 1)
- GRM5 (glutamate metabotropic receptor 5)
- GYS1 (glycogen synthase 1)
- H2BC4 (H2B clustered histone 4)
- HBB (hemoglobin subunit beta)
- HDAC6 (histone deacetylase 6)
- HDC (histidine decarboxylase)
- HK1 (hexokinase 1)
- HNRNPA3 (heterogeneous nuclear ribonucleoprotein A3)
- HOMER2 (homer scaffold protein 2)
- HUNK (hormonally up-regulated Neu-associated kinase)
- IDUA (alpha-L-iduronidase)
- IFT81 (intraflagellar transport 81)
- IL13RA1 (interleukin 13 receptor subunit alpha 1)
- IL17RC (interleukin 17 receptor C)
- IL22RA1 (interleukin 22 receptor subunit alpha 1)
- IL27RA (interleukin 27 receptor subunit alpha)
- IPO9 (importin 9)
- JUN (Jun proto-oncogene, AP-1 transcription factor subunit)
- KDM4B (lysine demethylase 4B)
- KLF9 (KLF transcription factor 9)
- LAMP2 (lysosome associated membrane protein 2)
- LOC145678
- LSM14A (LSM14A mRNA processing body assembly factor)
- MAIP1 (matrix AAA peptidase interacting protein 1)
- MARS1 (methionyl-tRNA synthetase 1)
- MICOS10P1 (MICOS10 pseudogene 1)
- MNAT1 (MNAT1 component of CDK activating kinase)
- NCAPD2 (non-SMC condensin I complex subunit D2)
- NOX1 (NADPH oxidase 1)
- NPHP4 (nephrocystin 4)
- NPHS1 (NPHS1 adhesion molecule, nephrin)
- NPHS2 (NPHS2 stomatin family member, podocin)
- NR1H2 (nuclear receptor subfamily 1 group H member 2)
- ODR4 (odr-4 GPCR localization factor homolog)
- OGT (O-linked N-acetylglucosamine (GlcNAc) transferase)
- P2RY14 (purinergic receptor P2Y14)
- P2RY2 (purinergic receptor P2Y2)
- P4HA2 (prolyl 4-hydroxylase subunit alpha 2)
- PPFIBP2 (PPFIB scaffold protein 2)
- PPIA (peptidylprolyl isomerase A)
- PPP2R5D (protein phosphatase 2 regulatory subunit B'delta)
- PRDM16 (PR/SET domain 16)
- PRKAG2 (protein kinase AMP-activated non-catalytic subunit gamma 2)
- PTGDR (prostaglandin D2 receptor)
- PTPRJ (protein tyrosine phosphatase receptor type J)
- PYGL (glycogen phosphorylase L)
- RAD50 (RAD50 double strand break repair protein)
- RECK (reversion inducing cysteine rich protein with kazal motifs)
- RENBP (renin binding protein)
- REX1BD (required for excision 1-B domain containing)
- RPA2 (replication protein A2)
- SIGLEC8 (sialic acid binding Ig like lectin 8)
- SKP1 (S-phase kinase associated protein 1)
- SLC25A13 (solute carrier family 25 member 13)
- SLC27A3 (solute carrier family 27 member 3)
- SMYD3 (SET and MYND domain containing 3)
- SNCA (synuclein alpha)
- SPICE1 (spindle and centriole associated protein 1)
- TANC2 (tetratricopeptide repeat, ankyrin repeat and coiled-coil containing 2)
- TP53BP1 (tumor protein p53 binding protein 1)
- TRIM13 (tripartite motif containing 13)
- UBQLN2 (ubiquilin 2)
- WASHC3 (WASH complex subunit 3)
- XK (X-linked Kx blood group antigen, Kell and VPS13A binding protein)
- ZNF407 (zinc finger protein 407)
- ZNF783 (zinc finger protein 783)
- ZNF79 (zinc finger protein 79)
- ZNF839 (zinc finger protein 839)
- ZNHIT2 (zinc finger HIT-type containing 2)
- ZNHIT6 (zinc finger HIT-type containing 6)

Down-regulated or lower (79):
ABHD2, ADAMTS2, ADRB3, AFM, AHCYL2, ALDOA, ANAPC5, APC2, API5, APOA1, ARHGEF10, ARL6IP4, ASIC2, ATXN7L1, BAHD1, BCLAF1, BNC2, BPESC1, C6orf62, CADM4, CCND3, CCNF, CD40, CD59, CD86,
CD8A, CDC42BPA, CENPC, CEP135, CHMP1B, CHRNA3, CLEC1B, CLINT1, COG7, COL19A1, CORO1A, COX5A, CPNE6, CST7, DDR1, DHRS9, DIPK2B, DNAJC1, EHMT1, EML3, ETF1, FAH, FGFR2, FN1, FXYD7,
G3BP1, GART, GLO1, HFE, HMGCS1, HNRNPH2, HS6ST1, HSPH1, ICAM3, KAT7, KRT84, LHCGR, LHX1, LPGAT1, MELK, NPR2, NRG1, PIK3C3, PPIL2, PRY, RAB11FIP2, SCAND1, SMNDC1, SPEN, TBXA2R,
USP22, XBP1, ZNF451, ZNF586
